# F05 5 μM GSE34331 mcf7:433

Organism: Homo sapiens
Source: Enrichr library MCF7 Perturbations from GEO
Set type: genes differentially expressed in MCF7 cells after a perturbation
Resource: http://www.ncbi.nlm.nih.gov/geo/

Up-regulated or higher (195):
ABAT ACAT2 ACLY ACTN4 AGR2 ANXA2 ANXA2P2 ARL6IP1 ARPC3 ATP5MK ATP6V0E1 BLOC1S1 C14orf119 CCNG1 CD63 CDK4 CETN2 CFL1 CLIC3 CLTC CNBP COX5A COX6C COX7A2L CPNE3
CSDE1 CSTB CYP51A1 DBI DCAF6 DDIT4 DDR1 DHCR7 DKK1 EEF1A2 EEF1G EIF3E EIF3H ELOVL6 ERG28 ERP29 FADS1 FASN FAU FDFT1 FDPS GAPDH GATA3 GINM1 GLA
GNAI2 GNAS GPX4 GSTM3 H2AC19 H2AJ H4C3 HACD3 HEBP2 HIF1A HMGCR HMGCS1 HNRNPUL1 HSP90AA1 HSPB1 HUWE1 IDH1 IDI1 IER3 INSIG1 JAGN1 JUND KRT18 KRT19 LDHA
LGALS3 LSS MGST1 MICA MMADHC MRPL32 MSMO1 MT-CO1 MT-CO2 MT-ND2 MT1H MT1HL1 MXI1 MYO5C NCBP2AS2 NCOA3 NDUFAB1 NDUFS5 NEDD8 NFKBIA NME1-NME2 NPC2 NSDHL OST4 PABPC3
PANK3 POLR2J PPIA PPIB PRSS8 PRXL2A PSMA4 PSMB4 PSMB5 PSMG2 PTMA PTPRO RAB5B RDH11 REEP4 ROMO1 RPL10A RPL11 RPL12 RPL13A RPL13AP6 RPL15 RPL19 RPL22L1 RPL23A
RPL27 RPL28 RPL29 RPL3 RPL30 RPL31 RPL32 RPL35 RPL35A RPL36A RPL36AL RPL41 RPL7A RPL8 RPL9 RPLP0P6 RPS11 RPS12 RPS13 RPS15 RPS16 RPS17 RPS18 RPS19 RPS2
RPS20 RPS21 RPS23 RPS25 RPS27 RPS29 RPS3A RPS7 RPS9 RPSA RSPH10B2 S100A10 S100A14 S100P SAP18 SCD SEMA4C SERPINA3 SET SFN SLC25A3 SLC25A5 SLC38A2 SNRPB SOD1
SQLE SSR4 SUPT4H1 TCEAL4 TFF1 TFF3 TIMP1 TMEM141 TMSB4X TNFRSF12A TOMM7 TPT1 TSPAN13 TUBA1A TUBA1C TYW3 UBC UCP2 UFD1 UGDH

Down-regulated or lower (405):
ACTL6A ACYP1 ADAR ADI1 ADIPOR1 ADNP ADRM1 AKAP1 ALG6 AMZ2 ANLN ANP32E ANXA7 APEX1 ARCN1 ARF4 ARF6 ARMC1 ARPP19 ATOX1 ATP5F1A ATP5MC3 ATP5ME ATP6AP1 ATRAID
ATXN10 AURKA BAG3 BASP1 BCAS2 BEX3 BLOC1S2 BMI1 BOD1 BOLA3 BRI3BP BRIP1 BTBD1 BTBD6 BUB3 BZW2 C15orf61 C19orf53 C1QBP C6orf62 CA2 CBX3 CCDC117 CCT2 CD24
CD81 CDCA5 CDH1 CDIPT CDK2AP1 CDK5RAP3 CELSR2 CETN3 CHCHD2 CHMP1A CHSY1 CIB1 CKS2 CLDN3 CLDN7 CMSS1 COPS3 COX7A2 CPOX CRABP2 CTNNB1 CTPS1 CTR9 DBF4 DCPH1
DCTN3 DDX21 DIMT1 DNAJA1 DNMT1 DPM1 DSP DUT ECHS1 EEF2 EI24 EIF2S1 EIF2S3 EIF3M EIF4A1 EIF4A3 EIF5A ENOPH1 ETFA FANCL FBL FLNA FOXM1 FREM2 FTH1P5
FTSJ3 GABARAPL2 GARS1 GDI2 GET1 GFRA1 GHITM GID8 GINS1 GLRX2 GLRX5 GNG10 GNPNAT1 GPRC5A GREB1 GRHL2 GTPBP4 H1-0 H2AZ1 H2BC12 HDAC1 HEATR6 HLTF HMGB1 HMGB2
HMGN1 HMGN3 HNRNPA0 HNRNPA2B1 HNRNPC HNRNPDL HNRNPH1 HNRNPK HNRNPR HNRNPUL2-BSCL2 HSCB HSD17B10 HSP90AB1 HSPA1A HSPA1B ID1 IER5 IFI6 IFITM1 ILF2 IMP4 IRF2BPL IRX3 ISCU ISOC1
ITGAE KIAA1191 KIF11 KIFBP KPNA2 KPNA4 KRT10 KRT8 LAGE3 LAMTOR1 LAPTM4B LASP1 LINC00052 LINC01003 LMNB1 LOC728825 LPCAT1 LRRC47 LSM6 LUZP6 LXN LYPLA1 MAGOH MAL2 MARCKSL1
MAT2A MDH2 MELK MGME1 MICU2 MIR21 MORF4 MORF4L1 MRFAP1 MRPL15 MRPL24 MRPL3 MRPL33 MRPL9 MRPS21 MRPS24 MT-CO3 MT-ND3 MT-ND4 MTA1 MTHFD1 MTHFD2 MTX2 NAA50 NACA4P
NAE1 NBPF11 NBPF14 NBPF15 NBPF9 NDUFA3 NDUFV3 NEAT1 NET1 NHERF1 NME1 NOC3L NOL11 NONO NOP10 NOP56 NOP58 NORAD NOSIP NOTCH2NLA NPIPB5 NPTN NPY1R NQO1 NUCLEOLIN
NUDT15 NUDT19 NUP85 ORC6 P4HB PA2G4 PABIR2 PABPC4 PARD6B PARK7 PCNA PDCD10 PEDS1 PFN1 PFN2 PGRMC1 PHB2 PIK3C2B PKIB PLK2 PLOD2 PLP2 PNMA1 PNPT1 POLE3
POLR1G POLR2I PPA1 PPCS PPIF PPIL1 PPP1CC PPP1R15B PPP3CA PRC1 PRDX4 PRDX6 PRELID1 PRKAR1A PRMT6 PRPF3 PSMA5 PSMA6 PSMB3 PSMB7 PSMC1 PSMD12 PSMD4 PTBP1 PTGES3
PTP4A1 PUS7 RACGAP1 RAD51AP1 RAD51C RAE1 RAP2C RBBP7 RBM4 RCC2 RNF114 RNPS1 RPIA RPL36 RPL7L1 RPS6KB1 RPS8 RRAGA RRM1 RRM2 RRS1 RTRAF RUMY4 SACK1D SAPCD2
SCP2 SCUBE2 SEC13 SEC16A SEC23B SEC61G SELENOF SELENOT SEM1 SERINC5 SETP4 SFPQ SHISA2 SKA2 SLC25A39 SLC25A6 SLC35A1 SLC6A14 SLC7A5 SMARCD2 SMIM15 SMS SNHG1 SNHG16 SNHG6
SNHG8 SNORD104 SNRPA1 SNRPB2 SNRPD3 SNRPF SNX17 SPINT2 SRP14 SRP19 SRP68 SRP9 SRSF1 SRSF2 SRSF3 SRSF6 SRSF7 SRSF9 SS18L1 SSR2 STARD7 STRA13 SUCO SULF2 SUMO2
SUMO3 SURF4 SYNCRIP SYNGR2 SYTL2 TAF7 TAX1BP3 TCERG1 TFRC THOC7 TIMCC TLE5 TM9SF2 TMED2 TMEM135 TMEM14C TMEM243 TMEM258 TMSB10 TMX1 TOB1 TPBG TPD52 TPX2 TRIM33
TRIP13 TRMT5 TSEN54 TSN TSPYL1 TSPYL5 TTC19 UBA3 UBE2A UBE2C UBE2D3 UBE4A UBP1 UHRF1 UNG UQCRQ USP32P2 VPS25 XPOT YTHDF1 YTHDF2 YWHAB YWHAG ZFP36 ZFP36L2
ZNF217 ZNF367 ZNG1A ZNG1F ZWINT

Study: GSE34331
